Organism: Homo sapiens
Source: Enrichr library Drug Perturbations from GEO 2014
Set type: genes differentially expressed after treatment with a drug or compound
Resource: http://www.ncbi.nlm.nih.gov/geo/

Up-regulated or higher (73):
ACCD4, ACCD6, ATPA, ATPC, ATPD, ATPG, ATPH, CTSK, CYSH, DESA1, DESA3, DNAK, ECCCA1, ECCE3, ESAT6, ESPG3, ESXB, ESXG, FAS, GROEL1, GROEL2, GRPEL1, GYRA, HSPE1, HSPX,
KASB, KLK4, LEUC, LGT, LPRK, MCE1, MCE1B, MCE1C, MCE1D, MCE1F, METE, MISC_RNA, MMPL10, MMPL7, MMPL8, MYCP3, NAGA, NUOD, NUOF, NUOG, NUOH, NUOI, NUOJ, NUOK, NUOL,
NUON, PFKB, PKS13, PPE FAMILY PROTEIN, QCRA, QCRB, RHLE, RHO, RPMC, RPOB, RPOC, RRNA, RV0177, RV0823C, RV2030C, RV2074, RV3212, RV3680, RV3921C, SIRA, TPSG1, VAPB47, VAPC47

Down-regulated or lower (97):
ADHB, RV3679, PPIA, NRDH, RV1904, TB8.4, RPOA, ECHA3, INFB, RPLF, RPLI, RV3716C, RPSK, PE FAMILY PROTEIN, NRDI, RV1885C, RPLX, LPPU, RPSL, HADC, WHIB2, RPSJ, RV2927C, MMPS5, RV0954,
RPLK, VAPC10, RPLN, ABCD1, EIS, RV2777C, RPLC, RPSP, TB16.3, RPSF, FBPB, VAPC25, SSB, RV1535, RPLW, FBPC1, RV1891, SSEC2, RPLD, FIXA, ESPD, RPST, RV2908C, GUK1, HUPB,
ESPA, ILES, HADB, SECE, RV0516C, RPLM, FBPA, RPLJ, RPSG, RPSM, RPLY, TSF, PE_PGRS FAMILY PROTEIN, RPMA, RPSO, GREA, CYSA2, RPLR, ARAF, S100A6, RPSR2, NUSG, HADA, RIMM, MAS1,
RPLA, RPSI, RV0057, RPLU, RPLE, RPLL, SUCD, RPLS, MRTFA, RPSB, CUT2, RV0654, RV2632C, ESPC, MIHF, RPSN, RV2633C, WHIB1, RV2161C, CFP2, MT-TA, RPSH

Gene set: capreomycin mycobacterium tuberculosis gpl4519 gds2677 chdir
Study: GDS2677
